Organism: Mus musculus
Source: Enrichr library HDSigDB Mouse 2021
Set type: gene signatures collected for Huntington's disease research
Resource: https://www.hdinhd.org/

Genes (51):
- Arfgap1 (ARF GTPase activating protein 1)
- Arhgap33 (Rho GTPase activating protein 33)
- Aspscr1 (ASPSCR1 tether for SLC2A4, UBX domain containing)
- C1qtnf6 (C1q and tumor necrosis factor related protein 6)
- Celf6 (CUGBP, Elav-like family member 6)
- Cldn15 (claudin 15)
- Cox19 (cytochrome c oxidase assembly protein 19)
- Csad (cysteine sulfinic acid decarboxylase)
- Dmwd (dystrophia myotonica-containing WD repeat motif)
- Dnajb2 (DnaJ heat shock protein family (Hsp40) member B2)
- Duoxa1 (dual oxidase maturation factor 1)
- E4f1 (E4F transcription factor 1)
- Exoc7 (exocyst complex component 7)
- Faap100 (Fanconi anemia core complex associated protein 100)
- Fam3a (FAM3 metabolism regulating signaling molecule A)
- Flad1 (flavin adenine dinucleotide synthetase 1)
- Gnrh1 (gonadotropin releasing hormone 1)
- Klhl22 (kelch-like 22)
- Kmt5c (lysine methyltransferase 5C)
- Lrch4 (leucine-rich repeats and calponin homology (CH) domain containing 4)
- Lrsam1 (leucine rich repeat and sterile alpha motif containing 1)
- Lztr1 (leucine-zipper-like transcriptional regulator, 1)
- Map4k1 (mitogen-activated protein kinase kinase kinase kinase 1)
- Mbd6 (methyl-CpG binding domain protein 6)
- Otud5 (OTU domain containing 5)
- P3h1 (prolyl 3-hydroxylase 1)
- Pidd1 (p53 induced death domain protein 1)
- Pigq (phosphatidylinositol glycan anchor biosynthesis, class Q)
- Pnpla7 (patatin-like phospholipase domain containing 7)
- Pole (polymerase (DNA directed), epsilon)
- Pomt1 (protein-O-mannosyltransferase 1)
- Psrc1 (proline/serine-rich coiled-coil 1)
- Ptpn23 (protein tyrosine phosphatase, non-receptor type 23)
- Pwwp3a (PWWP domain containing 3A, DNA repair factor)
- Rassf7 (Ras association (RalGDS/AF-6) domain family (N-terminal) member 7)
- Rnf123 (ring finger protein 123)
- Sars2 (seryl-aminoacyl-tRNA synthetase 2)
- Slc33a2 (solute carrier family 33 member 2)
- Spsb3 (splA/ryanodine receptor domain and SOCS box containing 3)
- Srarp (steroid receptor associated and regulated protein)
- Stx1a (syntaxin 1A (brain))
- Tcea2 (transcription elongation factor A (SII), 2)
- Tmem175 (transmembrane protein 175)
- Tmem234 (transmembrane protein 234)
- Tnk2 (tyrosine kinase, non-receptor, 2)
- Tubg2 (tubulin, gamma 2)
- Tut1 (terminal uridylyl transferase 1, U6 snRNA-specific)
- Tysnd1 (trypsin domain containing 1)
- Zbtb48 (zinc finger and BTB domain containing 48)
- Zgpat (zinc finger, CCCH-type with G patch domain)
- Zmynd10 (zinc finger, MYND domain containing 10)

Gene set: Genes Up-Regulated In Genes Changed In HDACi 9B Treated Vs Untreated Friedreich Ataxia Carrier Blood Cells GSE30933
Study: GSE30933
